Gene list: AC-97-KP88_0.01uM
Species: Homo sapiens
Database: Harmonizome dataset NIBR DRUG-seq U2OS MoA Box Gene Expression Profiles
Description: Dose=0.01uM, 3-(6-(6-Methoxypyridin-3-ylamino)-2-morpholinopyrimidin-4-yl)phenol, Phosphatidylinositol 3-Kinase alpha (PI3Kalpha) Inhibitors;Phosphatidylinositol 3-Kinase delta (PI3Kdelta) Inhibitors targeting PIK3CA, PIK3CD (Novartis, 50908894)
Link: https://pubchem.ncbi.nlm.nih.gov/compound/50908894
Set type: drug perturbation
Association: gene-drug perturbation associations by differential expression of gene following drug perturbation
Measurement: gene expression by RNA-seq

Increased expression (6):
SRP14, PPDPF, CKLF, RPL32, SF3B6, EIF4E2

Decreased expression (19):
DHX33 LIX1L WDR62 DCUN1D1 B4GAT1 SLC67A1 MTURN TMEM25 CRELD1 MAP3K13 ZFYVE21 C1orf174 NTAN1 COA7 TCTA CALCOCO2 STIL SETD1A SLC48A1
